Gene list: CPC012 PC3 24H-BRD-K89156937-10.0
Species: Homo sapiens
Database: Enrichr library LINCS L1000 Chem Pert
Set type: genes differentially expressed after treatment with a drug or compound
Resource: https://clue.io/

Up-regulated or higher (25):
- ADH5 (alcohol dehydrogenase 5 (class III), chi polypeptide)
- ADSL (adenylosuccinate lyase)
- AKR1C1 (aldo-keto reductase family 1 member C1)
- ASMT (acetylserotonin O-methyltransferase)
- ASRGL1 (asparaginase and isoaspartyl peptidase 1)
- ATG9A (autophagy related 9A)
- ATXN10 (ataxin 10)
- BAX (BCL2 associated X, apoptosis regulator)
- C2CD5 (C2 calcium dependent domain containing 5)
- CBLL1 (Cbl proto-oncogene like 1)
- CDH3 (cadherin 3)
- CDHR1 (cadherin related family member 1)
- CEP57 (centrosomal protein 57)
- CREB3L1 (cAMP responsive element binding protein 3 like 1)
- FAM135A (family with sequence similarity 135 member A)
- GRID2 (glutamate ionotropic receptor delta type subunit 2)
- HEMK1 (HemK methyltransferase 1, mitochondrial release factors N(5)-glutamine)
- KIF5C (kinesin family member 5C)
- NALF2 (NALCN channel auxiliary factor 2)
- PTK2B (protein tyrosine kinase 2 beta)
- SMC1A (structural maintenance of chromosomes 1A)
- SNCA (synuclein alpha)
- SOS2 (SOS Ras/Rho guanine nucleotide exchange factor 2)
- STX1A (syntaxin 1A)
- SYK (spleen associated tyrosine kinase)

Down-regulated or lower (9):
- HAX1 (HCLS1 associated protein X-1)
- ZWILCH (zwilch kinetochore protein)
- ACTL8 (actin like 8)
- CLEC7A (C-type lectin domain containing 7A)
- NRIP3 (nuclear receptor interacting protein 3)
- EIF5A (eukaryotic translation initiation factor 5A)
- HBB (hemoglobin subunit beta)
- ARHGAP32 (Rho GTPase activating protein 32)
- EPS8L2 (EPS8 signaling adaptor L2)
